Organism: Homo sapiens
Source: Harmonizome dataset NIBR DRUG-seq U2OS MoA Box Gene Expression Profiles
Set type: drug perturbation
Association: gene-drug perturbation associations by differential expression of gene following drug perturbation
Measurement: gene expression by RNA-seq

Increased expression (1):
- MYL6 (myosin light chain 6)

Gene set: AC-11-BO01_1uM
Dose=1uM, N-Phthalyl-L-tryptophan, DNMT direct inhibitor targeting DNMT1 (Novartis, 702558)
Link: https://pubchem.ncbi.nlm.nih.gov/compound/702558
